# Expression In Striatum From 10 Wk HdhQ111 HD Mice GSE19780

Organism: Homo sapiens
Source: Enrichr library HDSigDB Human 2021
Set type: gene signatures collected for Huntington's disease research
Resource: https://www.hdinhd.org/

Genes (504):
ABCE1, ABHD5, ABI2, ACTN4, ADAM10, ADAR, ADCYAP1R1, AFDN, AMPD2, ANK3, ANKS1B, AP2B1, AP5M1, APC, ARF1, ARF3, ARF5, ARGLU1, ARHGEF15, ARHGEF2, ARID1A, ARPP21, ASB1, ATF4, ATG2B,
ATM, ATOX1, ATP5MC1, ATP6V0A1, ATP8A1, ATRAID, ATXN2, ATXN7L3B, B3GALT1, B3GAT1, BANF1, BAZ1B, BBX, BCL11A, BCL2L1, BMPR2, BORCS7, BRD1, BTBD8, C1QB, CACNB1, CACNG2, CADM1, CADM2, CALB1,
CALN1, CALR, CAMK1D, CAMK2A, CAMKK2, CAMSAP1, CAPZA2, CASP2, CASTOR2, CASTOR3P, CBX5, CBX6, CCAR1, CCDC50, CCNDBP1, CCNT2, CDC37L1, CDH13, CDHR1, CDK5R1, CDK7, CDKN1B, CDS2, CELF1, CELF2,
CELF4, CEND1, CERK, CGRRF1, CHD4, CHFR, CHIC2, CHST11, CITED2, CLDN5, CNDP2, CNOT6L, CNTN1, CNTNAP2, COA3, COPS6, COPS9, CORO2B, COX15, COX5B, CPNE3, CPSF6, CPSF7, CRAMP1, CTNNBIP1,
CYTH1, DCAF12, DCLK1, DCTN5, DCX, DDAH1, DDX46, DEAF1, DEGS1, DHX36, DIP2A, DKC1, DLAT, DLG2, DLG4, DMAC1, DNAJB6, DNAJC19, DNAJC21, DNAJC27, DNAJC5, DNM2, DNM3, DOCK7, DSCAML1,
DUSP8, DYNC2H1, DYNLT3, DZIP1, EBF1, EFR3A, EIF4G1, EIF4G3, ELOVL4, EMSY, EPB41L2, EXOSC4, FADS2, FAM168A, FAM20B, FBXO9, FLRT2, FOXP1, FST, FUNDC2, FUS, FUT9, G6PC3, GABRA4, GALNT2,
GAPVD1, GATAD2B, GBF1, GDA, GDPD1, GFRA4, GIGYF1, GMPS, GNA13, GNG13, GPD1, GPX6, GRIA1, GRIA2, GRIA3, GRM5, GSK3B, GSR, GTPBP2, HARS1, HDGF, HDHD2, HERPUD1, HERPUD2, HGSNAT,
HIPK2, HMGB1, HNRNPA1, HNRNPA1L2, HNRNPA1L3, HNRNPAB, HNRNPU, HNRNPUL1, HPCA, HS2ST1, HSBP1, IARS1, IFNAR1, IFT20, INO80C, IST1, ITGA6, ITM2A, JAKMIP2, JKAMP, KALRN, KANTR, KAT2A, KCNAB2, KCNC3,
KCNIP1, KCNQ1OT1, KCNQ2, KCTD20, KCTD9, KDM6B, KIAA0319L, KIF1A, KIF5A, KIF5C, KIRREL3, KLF13, KLF6, KLF9, LARP4, LDAH, LIN7B, LMBR1, LMBRD1, LRP1, LRRC4C, LUC7L2, MALAT1, MAOA, MAP2,
MAP3K7, MAP4K5, MAPK8IP3, MAPRE2, MAPT, MARCKS, MARF1, MBLAC2, MBTD1, MCCC1, MCOLN1, MED13L, MED20, MEF2A, MEG3, MEG8, MGAT4B, MGP, MIA3, MIGA1, MINDY2, MRPL20, MRPL41, MRPL54, MRPL58,
MRTFB, MTMR4, MYCBP2, MYH9, MYO10, MYT1L, NAPB, NAV1, NAV3, NDFIP1, NDFIP2, NDUFA10, NDUFA6, NEDD4L, NFIB, NOVA1, NPEPPS, NR2C2, NRIP1, NRXN2, NRXN3, NSD2, NSF, NTM, NTRK2,
NUCKS1, NUDT19, NUFIP2, OGFRL1, OGT, OS9, PABPN1, PACSIN1, PAFAH1B1, PANK1, PBX1, PBXIP1, PCDHB3, PCSK2, PDE7A, PDHA1, PDHA2, PDPK1, PDPK2P, PER3, PEX11A, PEX6, PFDN1, PHACTR1, PHF20,
PHF20L1, PHF21A, PHF8, PI4K2A, PIGC, PIK3CA, PIP4K2A, PITPNC1, PKP4, PLCB1, PLEKHA3, PLEKHJ1, PLPP3, PLXDC1, PMEPA1, PNMA8B, PNP, POLB, PPARGC1B, PPP2R3A, PPP6R3, PRAF2, PRKD3, PROM1, PRP4K,
PRPF18, PRR18, PRRC2C, PTEN, PTGES2, PTPRT, PUM1, PURA, R3HDM1, RAB14, RAB27B, RAB40C, RAB6B, RABAC1, RABGAP1, RAC1, RALGAPA1, RAP1B, RAP1BL, RASA2, RASAL2, RASGEF1A, RDX, REX1BD, RGS17,
RGS5, RNF149, RNF166, RO60, ROCK1, RPS8, RUSC1, RWDD4, S100B, SBSN, SCAF11, SCAMP5, SCARB1, SCD, SCN2A, SCN8A, SDC4, SENP7, SEPTIN3, SERBP1, SERPINB1, SERTAD2, SET, SETSIP, SF3B3,
SF3B5, SFSWAP, SFXN1, SH3BP5, SHISAL1, SLC12A2, SLC12A5, SLC25A27, SLC37A4, SLC5A3, SLITRK5, SLU7, SMAD4, SMARCA2, SMG1, SMIM10L1, SMIM29, SNAPIN, SNHG11, SNRK, SOAT1, SOD1, SORBS1, SORD, SORT1,
SP4, SPEN, SPOCK2, SPPL2A, SPTBN1, SREBF2, SRFBP1, SRP72, SRPK2, SRRM2, SRSF2, SSBP3, SSH2, ST3GAL2, ST3GAL4, STOX2, STRBP, STX3, SUSD6, SV2A, SYN2, SYNE1, SYT1, SYT7, TACC1,
TAGAP, TANC2, TANGO2, TAOK1, TCAF1, TCF4, TEF, TENM2, THOC2, THOC3, THRAP3, TIPARP, TLCD1, TMEM234, TMEM250, TMEM65, TMEM68, TMTC2, TNFAIP1, TNIK, TOM1L2, TRIM2, TRIM41, TRMT1, TRMT1L,
TTC19, TTC9C, TTPAL, TUBB2A, TUBB2B, TULP4, UBE2D3, UBXN2A, UFC1, UFM1, UQCRC2, USP12, USP15, USP7, VPS39, VWA5B2, WASHC4, WDFY1, WDFY3, WDR26, WDR33, WIPI1, WIPI2, YIPF1, YIPF4,
YKT6, YOD1, YWHAB, ZBTB14, ZBTB4, ZC3H11A, ZC3H11B, ZC3H15, ZCCHC7, ZDHHC21, ZFAND2A, ZFAND5, ZFTA, ZNF160, ZNF180, ZNF207, ZNF23, ZNF280D, ZNF329, ZNF347, ZNF429, ZNF451, ZNF462, ZNF608, ZNF665,
ZNF827, ZNF880, ZWINT, ZZEF1

Study: GSE19780
